Organism: Rattus norvegicus
Source: Enrichr library TG GATES 2020
Set type: genes differentially expressed in rat or human cells and tissues after a compound
Resource: https://toxico.nibiohn.go.jp/english/

Genes (118):
Akr7a3 Creg1 Bfar Tspyl4 Cyp4a3 Lyst Ablim3 Hamp Hspa1a Eci1 Hes6 Gde1 Hycc2 Adh4 Rpia R3hdm2 Rhpn2 Aldh1a1 Gpam Rtp3 Sgpl1 Fer1l5 Cry1 Spice1 Hmgcr
Nr1d2 Cyp26b1 Phlda3 Ddah1 Acaca Scd Pdk1 Pla2g12a Mab21l3 Ethe1 Plekhb1 Tkfc Gramd4 Nr1d1 Clec4m Abcc4 Acsm2 Tstd3 Ppp1r3b Crebl2 Mt2 Bhlhe40 Enc1 Otub2 Serpina7
Acot4 Me1 Nnmt Mid1ip1 Lbp Dusp1 Slc22a5 Zeb2 Acot3 Fasn Acot2 Igfbp2 Aox1 Cryl1 Parp4 Insig1 Pklr Slc38a3 Fam117b Phtf2 LOC102546992 Xpnpep2 Fabp5 Bbs2 B4galnt1
Crem Uba7 Egr1 Nim1k Pnpla3 LOC501038 Apoa4 Thrsp Slpi Slc39a4 Stac3 Bcl6 Rab30 Irs3 Map2k6 Efna5 Pex11a Acly Kcnj15 Psmc6 Per2 Isyna1 Vnn1 Cyp8b1 Bcl2l11
Mtmr7 Cxcl1 Cyp4v3 B4galt5 Tom1l2 Hsdl2 Mad2l1bp Coq10b Rsrp1 Nav2 LOC102546784 Cpt1a Ech1 Lrp3 Rcan1 Elovl6 Il6st H6pd

Set: 3d AA
